Organism: Homo sapiens
Source: Enrichr library LINCS L1000 Chem Pert
Set type: genes differentially expressed after treatment with a drug or compound
Resource: https://clue.io/

Up-regulated or higher (136):
AAK1, AASS, ABCA1, ABI2, ACTL7A, ADAMTS7, ADCYAP1, ADH5, AKAP13, ANP32A, AP3S2, APEH, ARF6, ARG2, ASRGL1, ATG5, ATP6V0C, ATP6V0E1, BBLN, BDH2, C1orf56, C2CD2L, C5, CACNA2D3, CALU,
CAPN1, CAPRIN1, CCDC144A, CCL25, CCNA2, CD93, CDC14B, CDH3, CDHR1, CEP104, CEP76, CFH, CHEK1, CINP, CLASP2, CLIP1, COQ7, CPD, CRTC3, CRY2, CSF3R, CTF1, CTSW, CYP2E1, DCAF11,
DPM2, DPY19L1, DSC2, DUOX2, ELK4, ELP4, ENPP1, ENTREP3, EPN2, ERC2, ESR1, FBXO9, FLJ42627, FRS2, FSCN1, FZD9, GALR1, GAR1, GDI2, GHR, GOLGB1, GPR31, GRIK1, GTPBP1, GYS1,
HADH, HCG4B, HSPH1, IFT122, IGHM, INVS, ITGA2B, KAT8, KCNC3, KDM6A, LDLRAP1, LIMCH1, LOC440434, MBNL1, MBNL2, MLNR, MNAT1, NR4A2, NUS1P3, PAH, PDGFRA, PKP3, PLS1, PLXDC1, PLXNA1,
PMAIP1, PPP3R1, PPP6C, PRAF2, PRP4K, PRPH, PTK2B, PTMA, PTN, RBKS, RECK, RETREG2, RFX1, RHO, RNASEH2A, RNF34, SDHAF3, SLC22A1, SLC35A1, SLC3A2, SMC1A, SMG7-AS1, SNCA, SPACA9, SRGN,
SSTR3, ST8SIA2, TGFBR2, TGM1, TGM2, TJAP1, VWA7, WASHC3, ZNF365, ZNF821, ZNF83

Down-regulated or lower (102):
AAGAB, ACO2, ACRV1, ACSBG1, ADAP2, ADCK2, AFM, AIMP1, AKR1C1, AKT1, ANO10, AP1M2, APBB2, ARHGAP28, ARID5B, ARMH3, ASIC2, ASS1, ATP6V0E1, BATF, BCL2A1, BOP1, BUB1, CA12, CACNG5,
CALHM2, CALM1, CAMK1G, CBFA2T2, CCL18, CCNC, CDK8, CEP135, CEP57, CETN2, CHRDL1, CLN8, COPE, COPS8, CPNE6, CPOX, CPS1, CRHR1, CSPG4, DHRS7, DLGAP1, DPYD, DSG2, DUSP22, ELOC,
EPB41L1, EPPK1, ERN1, FAM184A, FGF2, FNDC4, FTSJ1, GMNN, GNAT1, GNB5, GOLGA1, GORASP2, GULP1, HBS1L, HCN2, HEBP1, HKDC1, HLF, HLTF, HMGCS1, IDH3G, IGF2R, IL1R1, KCTD5, KLK13,
L1CAM, L1TD1, MCUR1, NAXD, NOS2, NOTCH1, NTRK2, PDE4DIP, PIGF, PIK3C2B, POP4, PPIL2, PTPN1, PUM2, RADX, REEP4, REX1BD, RGS2, SIRAL2, SLC5A6, SPEN, TIPARP, TMED10, TOR1AIP1, TOX4,
URI1, XBP1

Set: CPC001 HA1E 24H-caffeic acid phenethyl ester-10.0
